Organism: Homo sapiens
Source: Enrichr library LINCS L1000 Chem Pert
Set type: genes differentially expressed after treatment with a drug or compound
Resource: https://clue.io/

Up-regulated or higher (67):
ERLIN1 HSP90B1 CCR3 IGHM ANKRA2 MEIS3P1 CLN3 KIDINS220 UTP14A EP300 NUDT7 CENPC COL11A2 ARHGEF6 LAP3 ERGIC3 NCR3 PTK2B TMEM258 CDHR1 CD81 ZNF586 FOXC2 PMAIP1 GINS2
NREP MELK PHGDH ANKRD12 NFIL3 HLF SMG7-AS1 AMZ2 BSPRY ATP13A1 BTN3A3 SYNGR3 ERAP1 DTL DICER1 HSPH1 SLC27A3 PRDM5 ALDOB ANXA2P1 POLD4 FOXF1 DDX31 AKAP13 NOX4
CHD7 CAPZA2 RITA1 BMP7 EML3 HNF4A CEP97 PNMA2 FEN1 AQP1 DNAI2 SMC1A CASKIN2 NBR1 STIMATE HLTF AASS

Down-regulated or lower (38):
ACO2, ADCY2, AGPAT1, ALDH3B1, ALG6, AMDHD2, ANGEL2, APOOL, ASMT, ATP6V0A2, BCLAF1, CASP6, CCNF, CD52, CDK9, CHKA, CLDN7, CMPK1, COCH, COL10A1, COL4A3, COPS8, CPNE3, CTNNA1, DGCR6L,
DNM1L, EPB41L1, ETF1, EYA2, GABBR2, HBS1L, HLA-DRA, IFT122, IL1R1, INPP1, NPR2, PHKB, RADX

Set: CPC008 HCC515 6H-ncgc00242335-01-10.0
